# CRIM1

Organism: Homo sapiens
Source: Harmonizome dataset LINCS L1000 CMAP CRISPR Knockout Consensus Signatures
Set type: gene perturbation
Association: gene-gene associations by differential expression of gene A following perturbation of gene B
Measurement: gene expression by L1000 assay

cysteine rich transmembrane BMP regulator 1 (chordin-like). This gene encodes a transmembrane protein containing six cysteine-rich repeat domains and an insulin-like growth factor-binding domain. The encoded protein may play a role in tissue development though interactions with members of the transforming growth factor beta family, such as bone morphogenetic proteins. [provided by RefSeq, Nov 2010] (NCBI Entrez Gene Database, 51232)

Increased expression (249):
CHAC1, TFF3, GOLM1, MAP7, PLAAT3, FSTL1, SCGB1D2, FIS1, CKS2, GULP1, HERPUD1, ANXA3, SNX7, ARL4A, TOB1, CLU, NID2, RGS5, LRIG1, CAV1, TMSB15A, CTSG, CYTL1, NBPF10, CAV2,
ABCC4, ANKRD11, LGR4, ATP6V1D, ARHGAP29, ADGRF5, EFNB2, PNISR, STC2, PNN, RBM47, BRCA1, G0S2, LPAR1, DDAH1, CEACAM6, CLC, GPM6B, RCAN2, FAM111A, RBM26, PRDX2, WWC3, PTCH1, SCD,
SEMA6A, WDR7, ATP1B1, AGR2, GNA11, DEGS1, NTS, BANK1, BMP4, CSF2RB, DPT, MAF, KANK2, ARL6IP1, ASNS, PCNA, EPB41L3, NEK2, JCHAIN, DPY19L1, MET, CBX1, TYMS, CDC25B, HNRNPR,
TTC39A, LEF1, CDH17, HMGCS1, MSANTD2, CRY1, HSPA5, CXCL14, NOTCH2NLA, EPCAM, HELLS, CLGN, GJA1, RESF1, COL15A1, FOXF1, IL11RA, PRSS3, ACAD8, CPA3, PPP3CA, FABP5, NELL1, TAX1BP3, ALDH2,
DDIT3, XK, ECT2, RSRP1, CDH1, ATP8A1, HEPH, SERPINE2, ID1, CENPF, TARS1, TENT5C, ANKMY2, SLBP, COL6A2, IL13RA2, TLE4, SOX17, FKBP11, STAB1, SCGB2A2, PUS7, PDPK1, AGTR1, IKZF1,
HAUS3, PCSK5, UPF3B, VAMP1, EXOSC10, ARHGAP19, TRRAP, PIGG, REC8, HAS2, PSMC2, NKTR, PSAT1, DCLK1, PNMA1, RHOF, PDGFRA, ATP5IF1, ZNF721, S100P, HHEX, ADIRF, CNN3, HLTF, SLC3A1,
SRGN, TUBB6, MYO5C, DBF4, DSC1, NNMT, MMP1, MCM7, CEACAM5, SLC7A5, BTBD3, COL14A1, DYSF, GNG12, GPRC5B, TFRC, TM4SF20, TTN, UPF3A, USP48, ZBTB20, MSX1, SMC1A, CDA, SOX9,
PKP2, CALCA, VPS4B, PDZK1, IMPA2, COL4A3, KIAA0232, SCAF4, DHX15, HMGB3, GRB14, DSG1, EP300, ACSL1, RBBP8, IGFBP4, LGR5, NR5A2, SUZ12, NAMPT, ADGRL4, CRISP3, MAT2A, GOLGA8A, SLC26A3,
FGFR1, PLCXD1, JAM3, OGT, TMEM70, ATP1A2, CHCHD3, CD320, SH3BP4, CALCB, OLFM4, HSPB8, MS4A3, UBR4, MICU2, ZNF160, RET, SLC75A1, KRT1, TOP2A, DPYSL3, RAMP3, HGF, IARS2, NUSAP1,
ADRA2A, PMEL, MID1IP1, NAA15, TRPA1, HNRNPA1, PDIA4, VPS13A, TACC3, NARS1, MECOM, CKS1B, TUBB4B, COX7B, SLC36A1, FA2H, MTCL1, LACTB2, CCNL2, TACC1, KIF20A, IFI27, ASPM, MFAP4

Decreased expression (250):
S100A8, COPS7A, KRT5, CSTA, DIPK1A, CRABP2, SERPINA3, THBS2, GPNMB, CARMIL1, MMP7, S100A2, KRT15, S100A9, RGS10, LGALS13, GLUL, CCL20, MT1HL1, LPAR6, KRT17, SERPINB2, MT1G, F3, KRT6A,
CD74, MT1X, SNAP25, MBOAT7, HIGD2A, KRT14, ISG20, WIF1, NQO1, GABRP, TPM4, DRAM1, KYNU, PCSK1N, ROBO1, SINHCAF, PDE4B, CMAHP, MT1F, ETHE1, MAL, PPP1R3C, HS2ST1, HTRA1, XPO7,
TNFAIP3, SUSD4, PHB2, IL1RN, INHBA, KRT13, MLF2, DHRS3, MT1E, NREP, SERPINF1, ZYX, IFITM3, ENO2, CD27, KCNN4, SPOCK1, SPRR3, GPER1, KRT6B, TRIM29, IFI16, AK4, LAMC2, HSPB1,
SRC, PTPRO, VTCN1, TMED9, CES1, ALDH3B2, BAX, LZTS3, TGFA, HEY1, IDH2, ALDH7A1, S100A14, RSL1D1, CAMK2N1, RUBCNL, CD9, FOXC1, MT1H, PSMF1, POLDIP2, GYPC, IL1RAP, HPD, LPXN,
NDRG2, DHRS2, CLTB, WBP2, FXYD3, F12, GPRC5A, TNFSF10, IGFBP2, RMND1, TMEM45A, BAMBI, EDN1, TACSTD2, PRMT1, ETFB, SPHK1, IER3, ANKRD13C-DT, SMAGP, MT2A, RNASET2, PEG3, TRAF3IP2, SOCS2,
ZHX2, KRT19, SDC1, ZMAT3, FOSL2, SPRR1B, NCAM1, SLC39A8, CSPG5, EXOSC4, CEBPD, BTG2, AIP, ACTG2, CEMIP, LINC00623, COPE, SLC5A6, RFTN1, SPPL2B, AIM2, AQP3, HDAC9, CIAO3, KMO,
GAS1, PRSS21, SH3GLB1, SPARC, LAMB3, CALM3, KCNJ15, FOLR1, MX2, POLR2I, CTSB, EMP2, DBT, SLC15A2, ADORA2B, YPEL5, ITGB2, FXYD5, SPRED2, GBP2, LGALS9, SUGCT, HSD17B6, NEBL, SERPINA5,
ACVR2A, STON1, SLC2A1, IRF6, CORO1A, KLHDC8A, GDI2, PIGP, CD1E, YIPF5, TLE5, LETMD1, EFNB3, MOXD1, ASCC1, DEPP1, ARHGDIB, COX7A2L, CRYAB, YWHAZ, FMO4, ITM2C, ERCC1, BCL2A1, FEZ1,
RAB5C, CD300A, FHIT, KDELR1, POSTN, DEFB1, COBLL1, MVP, CRK, COX6B1, SIK1, TRPS1, ATP5MC2, PDE8B, DENND2D, FGFBP1, MIA, TIMM22, CREB3L1, MBOAT2, CD1B, CACNB3, PLCB1, ITIH2, RIPOR2,
FABP7, GNPTAB, RIPK4, APOL1, BHMT, HOXC10, GNA13, FAM107A, SDC2, ARF3, SLC29A3, TFDP2, FGF1, ATN1, ACTA2, NECAP1, DAP, STMN4, PIK3IP1, HSPA2, NPEPL1, KIF5C, CCL5, VSNL1, ZFYVE9

Link: https://ncbi.nlm.nih.gov/gene/51232
